Organism: Homo sapiens
Source: Harmonizome dataset Tahoe Therapeutics Tahoe 100M Perturbation Atlas
Set type: drug perturbation
Association: gene-drug perturbation associations by differential expression of gene following drug perturbation
Measurement: gene expression by RNA-seq

Increased expression (100):
- GDA (guanine deaminase)
- PDLIM5 (PDZ and LIM domain 5)
- COL5A2 (collagen type V alpha 2 chain)
- PDE10A (phosphodiesterase 10A)
- DST (dystonin)
- CDH11 (cadherin 11)
- PDE4D (phosphodiesterase 4D)
- PSD3 (pleckstrin and Sec7 domain containing 3)
- EEF1G (eukaryotic translation elongation factor 1 gamma)
- COL8A1 (collagen type VIII alpha 1 chain)
- NPAS2 (neuronal PAS domain protein 2)
- TGFBI (transforming growth factor beta induced)
- PITPNC1 (phosphatidylinositol transfer protein cytoplasmic 1)
- COL4A5 (collagen type IV alpha 5 chain)
- PM20D1 (peptidase M20 domain containing 1)
- GRAMD1B (GRAM domain containing 1B)
- SRGAP1 (SLIT-ROBO Rho GTPase activating protein 1)
- HSP90AA1 (heat shock protein 90 alpha family class A member 1)
- PCBP3 (poly(rC) binding protein 3)
- DCBLD2 (discoidin, CUB and LCCL domain containing 2)
- KYNU (kynureninase)
- SPTBN1 (spectrin beta, non-erythrocytic 1)
- DOCK5 (dedicator of cytokinesis 5)
- SAMD4A (sterile alpha motif domain containing 4A)
- NT5C2 (5'-nucleotidase, cytosolic II)
- IMMP2L (inner mitochondrial membrane peptidase subunit 2)
- P3H2 (prolyl 3-hydroxylase 2)
- CD109 (CD109 molecule)
- PLCB1 (phospholipase C beta 1)
- COL4A6 (collagen type IV alpha 6 chain)
- ADAMTS6 (ADAM metallopeptidase with thrombospondin type 1 motif 6)
- SLC38A2 (solute carrier family 38 member 2)
- ADARB2 (adenosine deaminase RNA specific B2 (inactive))
- EXT1 (exostosin glycosyltransferase 1)
- ADGRD1 (adhesion G protein-coupled receptor D1)
- HERC4 (HECT and RLD domain containing E3 ubiquitin protein ligase 4)
- RPL9 (ribosomal protein L9)
- SLC7A11 (solute carrier family 7 member 11)
- SPOCK1 (SPARC (osteonectin), cwcv and kazal like domains proteoglycan 1)
- NRCAM (neuronal cell adhesion molecule)
- NTN4 (netrin 4)
- MAML3 (mastermind like transcriptional coactivator 3)
- GPRIN3 (GPRIN family member 3)
- BCAR3 (BCAR3 adaptor protein, NSP family member)
- AKAP13 (A-kinase anchoring protein 13)
- DOCK4 (dedicator of cytokinesis 4)
- FLNA (filamin A)
- PTEN (phosphatase and tensin homolog)
- GLCCI1 (glucocorticoid induced 1)
- SMOC1 (SPARC related modular calcium binding 1)
- PHLDB2 (pleckstrin homology like domain family B member 2)
- DISP1 (dispatched RND transporter family member 1)
- FMNL2 (formin like 2)
- NEK7 (NIMA related kinase 7)
- ATXN1 (ataxin 1)
- WWTR1 (WW domain containing transcription regulator 1)
- TFPI (tissue factor pathway inhibitor)
- MAP7 (microtubule associated protein 7)
- TMEM144 (transmembrane protein 144)
- AOPEP (aminopeptidase O (putative))
- OSMR (oncostatin M receptor)
- TBC1D8 (TBC1 domain family member 8)
- CAPN2 (calpain 2)
- PHLDA1 (pleckstrin homology like domain family A member 1)
- PRKAA2 (protein kinase AMP-activated catalytic subunit alpha 2)
- RABGAP1L (RAB GTPase activating protein 1 like)
- SLC7A2 (solute carrier family 7 member 2)
- CHL1 (cell adhesion molecule L1 like)
- PLEKHA5 (pleckstrin homology domain containing A5)
- RTN1 (reticulon 1)
- NALF1 (NALCN channel auxiliary factor 1)
- LAMA5 (laminin subunit alpha 5)
- PTPRM (protein tyrosine phosphatase receptor type M)
- ENAH (ENAH actin regulator)
- EPB41L3 (erythrocyte membrane protein band 4.1 like 3)
- SMYD3 (SET and MYND domain containing 3)
- ANKRD17 (ankyrin repeat domain 17)
- MFF (mitochondrial fission factor)
- ZEB2 (zinc finger E-box binding homeobox 2)
- RPH3AL (rabphilin 3A like (without C2 domains))
- SVIL (supervillin)
- ALPK2 (alpha kinase 2)
- ARHGAP29 (Rho GTPase activating protein 29)
- CDC42BPA (CDC42 binding protein kinase alpha)
- CTIF (cap binding complex dependent translation initiation factor)
- PRKN (parkin RBR E3 ubiquitin protein ligase)
- RAB3B (RAB3B, member RAS oncogene family)
- BMP6 (bone morphogenetic protein 6)
- RAD51B (RAD51 paralog B)
- NRG1 (neuregulin 1)
- MYH9 (myosin heavy chain 9)
- ITGB8 (integrin subunit beta 8)
- INTS6 (integrator complex subunit 6)
- TTC28 (tetratricopeptide repeat domain 28)
- UTY (ubiquitously transcribed tetratricopeptide repeat containing, Y-linked)
- VCL (vinculin)
- PTP4A1 (protein tyrosine phosphatase 4A1)
- GPAT3 (glycerol-3-phosphate acyltransferase 3)
- KRT19 (keratin 19)
- MSN (moesin)

Decreased expression (100):
- HSPA5 (heat shock protein family A (Hsp70) member 5)
- HSP90B1 (heat shock protein 90 beta family member 1)
- TMSB10 (thymosin beta 10)
- VIM (vimentin)
- PTMA (prothymosin alpha)
- CXCL8 (C-X-C motif chemokine ligand 8)
- GAPDH (glyceraldehyde-3-phosphate dehydrogenase)
- NAMPT (nicotinamide phosphoribosyltransferase)
- FTL (ferritin light chain)
- CANX (calnexin)
- HSP90AB1 (heat shock protein 90 alpha family class B member 1)
- IGFBP3 (insulin like growth factor binding protein 3)
- TFPI2 (tissue factor pathway inhibitor 2)
- NAP1L1 (nucleosome assembly protein 1 like 1)
- SPAG9 (sperm associated antigen 9)
- ERO1A (endoplasmic reticulum oxidoreductase 1 alpha)
- RPLP1 (ribosomal protein lateral stalk subunit P1)
- ELL2 (elongation factor for RNA polymerase II 2)
- NPM1 (nucleophosmin 1)
- RPS24 (ribosomal protein S24)
- RPS12 (ribosomal protein S12)
- HSPD1 (heat shock protein family D (Hsp60) member 1)
- NUCKS1 (nuclear casein kinase and cyclin dependent kinase substrate 1)
- PDIA6 (protein disulfide isomerase family A member 6)
- BZW1 (basic leucine zipper and W2 domains 1)
- RPL26 (ribosomal protein L26)
- B2M (beta-2-microglobulin)
- EIF4A1 (eukaryotic translation initiation factor 4A1)
- TPT1 (tumor protein, translationally-controlled 1)
- DDIT4 (DNA damage inducible transcript 4)
- EIF1 (eukaryotic translation initiation factor 1)
- RPS8 (ribosomal protein S8)
- SOD2 (superoxide dismutase 2)
- PDGFA (platelet derived growth factor subunit A)
- RPL12 (ribosomal protein L12)
- P4HA1 (prolyl 4-hydroxylase subunit alpha 1)
- RPL31 (ribosomal protein L31)
- SCD (stearoyl-CoA desaturase)
- RGS2 (regulator of G protein signaling 2)
- GARS1 (glycyl-tRNA synthetase 1)
- GOLGA4 (golgin A4)
- SRGN (serglycin)
- ERRFI1 (ERBB receptor feedback inhibitor 1)
- ARID4B (AT-rich interaction domain 4B)
- CD55 (CD55 molecule (Cromer blood group))
- S100A10 (S100 calcium binding protein A10)
- MXI1 (MAX interactor 1, dimerization protein)
- OGA (O-GlcNAcase)
- IER3 (immediate early response 3)
- KMT2C (lysine methyltransferase 2C)
- TAX1BP1 (Tax1 binding protein 1)
- ATP1B3 (ATPase Na+/K+ transporting subunit beta 3)
- KDM3A (lysine demethylase 3A)
- STC1 (stanniocalcin 1)
- HSPA9 (heat shock protein family A (Hsp70) member 9)
- UBC (ubiquitin C)
- RBPJ (recombination signal binding protein for immunoglobulin kappa J region)
- EZR (ezrin)
- WDR45B (WD repeat domain 45B)
- MATR3 (matrin 3)
- S100A6 (S100 calcium binding protein A6)
- GBE1 (1,4-alpha-glucan branching enzyme 1)
- IFIT3 (interferon induced protein with tetratricopeptide repeats 3)
- ASH1L (ASH1 like histone lysine methyltransferase)
- ABL2 (ABL proto-oncogene 2, non-receptor tyrosine kinase)
- MORF4L2 (mortality factor 4 like 2)
- HILPDA (hypoxia inducible lipid droplet associated)
- TNFAIP3 (TNF alpha induced protein 3)
- TMSB4X (thymosin beta 4 X-linked)
- SLC2A3 (solute carrier family 2 member 3)
- RPS27A (ribosomal protein S27a)
- GNAS (GNAS complex locus)
- KTN1 (kinectin 1)
- KPNB1 (karyopherin subunit beta 1)
- RPS3 (ribosomal protein S3)
- PDIA4 (protein disulfide isomerase family A member 4)
- ENO1 (enolase 1)
- RPL19 (ribosomal protein L19)
- YBX1 (Y-box binding protein 1)
- PJA2 (praja ring finger ubiquitin ligase 2)
- NDRG1 (N-myc downstream regulated 1)
- ANXA1 (annexin A1)
- SEPTIN7 (septin 7)
- RSL1D1 (ribosomal L1 domain containing 1)
- TAF1D (TATA-box binding protein associated factor, RNA polymerase I subunit D)
- PNRC1 (proline rich nuclear receptor coactivator 1)
- ARL6IP1 (ARL6 interacting reticulophagy regulator 1)
- KMT2E (lysine methyltransferase 2E (inactive))
- RPS6 (ribosomal protein S6)
- FAM13A (family with sequence similarity 13 member A)
- TPD52 (tumor protein D52)
- LMNA (lamin A/C)
- CALR (calreticulin)
- HNRNPU (heterogeneous nuclear ribonucleoprotein U)
- PMAIP1 (phorbol-12-myristate-13-acetate-induced protein 1)
- LMAN1 (lectin, mannose binding 1)
- GFPT1 (glutamine--fructose-6-phosphate transaminase 1)
- NCOA7 (nuclear receptor coactivator 7)
- CENPF (centromere protein F)
- RPL34 (ribosomal protein L34)

Gene set: OTS514_NCI-H460
OTS514 perturbation in NCI-H460 cell line (Tahoe Therapeutics)
